Organism: Homo sapiens
Source: BioGRID ORCS
Library: TKOv2 (CRISPRn, knockout, Cas9)
Format: Pool, positive and negative selection
Genes scored: 17350
Analysis: DrugZ
Hit criterion: Score.1 (Z-score) < -3.0 OR Score.1 (Z-score) > 6.0
Study: Olivieri M (2020), PMID 32649862

Hits (37):
- NAA30 (N-alpha-acetyltransferase 30, NatC catalytic subunit): Z-score -6.36
- RAD1 (RAD1 checkpoint DNA exonuclease): Z-score -4.96
- RNASEH2B (ribonuclease H2 subunit B): Z-score -4.55
- CNOT10 (CCR4-NOT transcription complex subunit 10): Z-score -4.38
- BRCA2 (BRCA2 DNA repair associated): Z-score -4.38
- AGER (advanced glycosylation end-product specific receptor): Z-score -4.34
- CKAP2 (cytoskeleton associated protein 2): Z-score -4.33
- FOXN3 (forkhead box N3): Z-score -4.03
- LCT (lactase): Z-score -3.83
- CYP2R1 (cytochrome P450 family 2 subfamily R member 1): Z-score -3.41
- TUBA4A (tubulin alpha 4a): Z-score -3.4
- NFYB (nuclear transcription factor Y subunit beta): Z-score -3.39
- ZBTB17 (zinc finger and BTB domain containing 17): Z-score -3.38
- EXPH5 (exophilin 5): Z-score -3.34
- B3GALT5 (beta-1,3-galactosyltransferase 5): Z-score -3.32
- WNT2 (Wnt family member 2): Z-score -3.32
- BRCA1 (BRCA1 DNA repair associated): Z-score -3.29
- PTER (phosphotriesterase related): Z-score -3.29
- MYH2 (myosin heavy chain 2): Z-score -3.25
- GALM (galactose mutarotase): Z-score -3.23
- ATP6V1F (ATPase H+ transporting V1 subunit F): Z-score -3.21
- NOD2 (nucleotide binding oligomerization domain containing 2): Z-score -3.21
- AP2S1 (adaptor related protein complex 2 subunit sigma 1): Z-score -3.17
- SPACA9 (sperm acrosome associated 9): Z-score -3.17
- RRM1 (ribonucleotide reductase catalytic subunit M1): Z-score -3.15
- RNASEH2A (ribonuclease H2 subunit A): Z-score -3.13
- ZNF385A (zinc finger protein 385A): Z-score -3.12
- CLEC6A (C-type lectin domain containing 6A): Z-score -3.12
- KRT78 (keratin 78): Z-score -3.11
- VN1R2 (vomeronasal 1 receptor 2): Z-score -3.08
- SERPINB4 (serpin family B member 4): Z-score -3.07
- SLC25A36 (solute carrier family 25 member 36): Z-score -3.07
- CYREN (cell cycle regulator of NHEJ): Z-score -3.04
- MYH7 (myosin heavy chain 7): Z-score -3.04
- WEE2 (WEE2 oocyte meiosis inhibiting kinase): Z-score -3.03
- TBX5 (T-box transcription factor 5): Z-score -3.01
- ZNF14 (zinc finger protein 14): Z-score -3.01

Screen: Increased/decreased drug resistance in hTERT-RPE1, Hydroxyurea 100.0 µM
KO of genes with a negative Z-score confers sensitivity to drug, KO of genes with a positive Z-score confers resistance to drug
Cells: hTERT-RPE1 (Retinal Pigment Epithelium Cell Line)
Setup: Drug Exposure, 18 Days, Hydroxyurea 100.0 µM
Phenotype: response to chemicals
